# MC1R

Organism: Homo sapiens
Source: CM4AI KOLF21J CRISPRi Gene Perturbation Atlas, Harmonizome

Up-regulated genes (228):
EAPP, CLDN2, STAP2, MS4A3, NPAS4, MS4A1, TCEANC, SERPINB10, GPR151, CPSF4L, APOF, WFDC8, C2CD4B, ASB15, WNT11, GGT5, GH1, GAL3ST2, GALNTL5, SIGLECL1, OLAH, CTAGE4, NBPF19, LHB, SULT1B1,
SLC46A3, BTG4, SIGLEC7, KIF5C, HLX, NATD1, ZMYND12, USP53, DCAF8L2, SAXO3, IFITM10, MAP1LC3C, CFAP99, ACAA1, OR51I2, TRIM7, CYP3A5, H3C14, OSR1, R3HDML, HBP1, FRMD7, NACA2, PCSK2, GPRC5A,
SPHKAP, NHLH1, TEX29, NOTCH2NLB, SUPT20HL1, RAPSN, MRFAP1L2, SERPINB3, B3GNT8, GATA1, CXorf58, FGF9, TRIM55, CYP3A4, ZPBP, AMH, SPOUT1, NR1H4, PSG3, AKAIN1, ADAMDEC1, CLCA2, KIF2B, BSCL2, DDX53,
MYBPC1, CIPC, MZB1, VXN, RAB44, BACH2, SERPINA12, CPT1C, SUPT5H, AVPR1A, DNAJC25, BZW2, HIC1, NOTUM, PDE7B, CASP5, MYOM2, FHL5, RTBDN, RMDN3, SMPD1, TEX53, FAM9C, PTGFR, ADRB1,
GRPEL2, VWA3A, FOXR1, AVPR1B, MINAR2, ISLR, SLC22A31, DMTN, MYOM3, CPO, MTA3, CES5A, WIPI2, TNFRSF13B, TEX13D, ZNF648, C8orf90, NLRP3, MTTP, NRGN, CBLN2, COPS9, H2BC18, ROBO4, CALHM1,
BMP3, MS4A15, GJA3, ZNF705D, FBXO10, OR4D9, FGF12, CHRND, ISM1, MUC7, TTC24, GPR149, LYST, DLK2, LRRC43, COX4I2, CYP2E1, EFCAB3, GABRA6, PGBDF, FOXL1, GRXCR2, SAMD15, HSPA1L, MBOAT4,
MRC1, CLK1, TMEM176B, LTB4R2, C2CD4A, SLX1A, DSP, ZBED6, ARID3A, IGIP, AQP1, KRT15, CEP295NL, ARMH2, SCIN, HTR5A, BRINP2, H2AC4, FAP, MED28, TSPAN8, L3HYPDH, CTXN2, GRXCR1, CTRB1,
MAT2B, SEMA6A, LIPF, MILR1, PCDHAC2, FGF7, ABRA, OLIG3, PNOC, HRCT1, SMIM5, VPS26B, RAB37, TLR8, PLA2G15, CSNK2A3, ATP6V1B1, SIM2, ANGPTL8, TSPAN32, ADORA3, SLC25A2, FDXR, UROC1, CSTA,
VIRMA, SPEM1, TMEM132D, PBOV1, DNAAF1, DUSP28, MAGEB17, FLOT1, DRAM2, CFB, PCDHGA2, ART1, TEX101, GPT, CNPY1, CCR8, TG, HSPB9, CCL5, STOML3, PCDHGA9, IL12A, PRKCB, MYBL2, NUFIP2,
TUSC3, C11orf91, SSTR1
